Organism: Homo sapiens
Source: Harmonizome dataset LINCS L1000 CMAP Signatures of Differentially Expressed Genes for Small Molecules
Set type: small molecule perturbation
Association: gene-small molecule associations by differential expression of gene following small molecule perturbation
Measurement: gene expression by L1000 assay

Increased expression (119):
1060P11.3 A2M ADCY2 ADM AIM2 AKR1B10 AKR1C1 AKR1C2 AKR1C3 ALAS1 AMDHD2 ARMCX1 ATF3 ATP6V0D1 BAMBI BMP2 BMP7 BTG2 CA2 CACNA2D2 CADM1 CAMP CCND3 CD163 CD24
CD36 CD52 CD9 CDC50B CDKN1A CEBPB CFD CHI3L1 CHI3L2 CLEC2B CXCR4 CYB5R1 DDIT3 DENND1B DUSP6 EZR FABP4 FCGBP FRZB GALNT6 GBA1LP GDF15 GLA GPM6B H1-2
H2AC6 H2BC12 H2BC12L HES1 HK2 HLA-DPA1 HLA-DQA1 HMOX1 IL13RA2 IL1R2 INSR ISG20 JAG1 KCNJ2 KLHL21 KRT14 KRT6B KYNU LAMP2 LAPTM5 LTB MAP4K4 MMP9 MUC5B NELL2
NQO1 NRCAM OAT PEG3 PI3 PLIN2 PLXNC1 PMAIP1 POPDC3 POU2AF1 PPM1A PRRC2C RBBP6 RFTN1 RGCC S100A7 S100A8 S100A9 S100P SAT1 SCGB1D2 SCGB2A2 SCPEP1 SEPHS2 SLC16A6
SLC27A6 SLCO4A1 SOX9 SQSTM1 STX3 THBD TPD52 TXNRD1 USP47 VAMP1 VNN1 VNN2 WDR26 XIST ZNF117 ZNF232 ZNF274 ZNF423 ZNF91

Decreased expression (144):
PXMP2, SLC4A4, CST3, H3-3B, HAUS4, EFEMP1, CEP55, SERPINE1, DEFB1, HOPX, SCP2, KRT7, MEIS1, MDFIC, PDLIM2, TMEM47, COL5A1, NEK2, TNFAIP2, FBN1, PYCR1, HMGB3, HSPD1, RCN1, ITGB1BP1,
CCNA2, RARRES1, FADS2, TPM1, THY1, IGFBP7, CDH6, SLC1A1, LGALS3BP, ALDH6A1, G3BP1, KIF20A, KDELR3, EGF, DMD, HACD2, KCNJ16, NUP85, THBS1, CXCL12, ENO1, PRSS23, UBE2C, INSIG1, SYBU,
CCL2, AKAP7, IL6ST, SPOCK1, SCD, TGFBR2, TNC, RPS4Y1, NREP, CDC25C, PLOD2, ZCCHC24, TTC3, SEPTIN8, CALD1, RPS6KA2, LOXL1, TOP2A, EPHB2, NPR3, ALCAM, TPX2, PGM1, CCNF, SH3YL1,
CDH2, SEC23A, DMAC2L, DLGAP5, SUMO2, PAN2, DDX50, LDLR, IGFBP5, AURKA, EPN2, CALB1, S100A2, SKIC8, COL1A1, LAPTM4B, SEPTIN11, LANCL1, SORBS3, ADD3, CCNB2, VCAN, CENPA, PLAGL1, SPARC,
GPATCH8, WFDC2, SPC25, TUBB, XYLT1, GPSM2, CYB5A, CAV2, SERPINE2, CALM3, PALLD, S100A10, ENPP2, ACSF2, ATP5PD, ECI2, P3H2, PLK1, JPT1, LOX, CRIP2, RBPMS, FDFT1, BST2, TGFBI,
NNT, TUSC3, STMN1, PFKP, PTTG1, PDGFC, CDKN3, ADAMTS1, DDX3Y, ACSL5, MGP, DCXR, HMMR, TM4SF1, IGFBP3, MYLK, MAP4, DLC1, KCNMA1

Set: BRD-K36737713_AG 957_HA1E_24.0_h_10.0_um
